# cisplatin DB00515 human GSE47856 sample 3145

Organism: Homo sapiens
Source: Enrichr library Drug Perturbations from GEO
Set type: genes differentially expressed after treatment with a drug or compound
Resource: http://www.ncbi.nlm.nih.gov/geo/

Up-regulated or higher (333):
KCTD1, TRIM55, E2F7, VAMP8, TNFSF10, USP51, MICA, RPL36AL, PCDHB11, NPAS2, AHNAK2, PCDHB8, AKR1C6P, MSMO1, NADSYN1, CYFIP2, C1GALT1C1, OR5M3, ARRB1, COL4A5, MAP1A, CAPN1, PDLIM1, PRECSIT, RBP1,
IGDCC3, SFN, EDA2R, GJB5, MR1, PROCR, SNORA22, RSPH1, DOCK8-AS1, ACER2, VCL, MAST3, METTL24, MVP, PFDN5, INA, TRIM5, GSAP, ZNF492, DCTN6, CD70, MIR186, SEMA4G, OTULINL, DPY19L2P1,
LINC02880, H19, ELOVL3, SCD5, PDE5A, ANKRD20A12P, MRAP2, SDHAF4, ARLN, PCDHB3, PCDHB14, SLC4A8, PRKX, RAB38, RAB6B, AIF1, ANKRA2, GDNF, SLFN12L, FAM111B, PIDD1, DNAJB4, DEFB1, TGFBR3, OLFML3,
INKA2, TRIM64B, VPS13C, ZC3HAV1, TNFRSF10D, MGAT5, TSTD1, DGKA, GLDC, FNDC5, FBXO44, FASN, DDB2, FLJ44896, INPP1, SCAMP5, TM4SF19, SUSD6, LIPA, DNAJB5, HES1, PPM1D, FEZ1, MDFI, RABAC1,
FLJ43315, SNORA73A, CDCP1, PRAME, SPATA18, DDR1, MED31, MDM2, UBASH3B, SDC1, NAP1L2, RFPL4A, EPHB3, C4orf33, MGAT1, ZNF709, SCN4B, RRM2B, TMEM117, C20orf203, SALL2, GIMAP2, MYO6, MMRN2, GSTM1,
HIVEP2, ARHGEF6, PIK3IP1, HSPA1B, HSP90AA6P, NT5E, PNP, C1S, RSPH4A, RPS6KA1, SCIN, TP53I3, BDH2, NEXMIF, H3C6, KIAA0040, CHGB, RGL1, HMGCR, PTN, PDE4C, LMOD1, CROT, FBXO33, HERC5,
SRGAP3, TCEAL8, NDN, FLJ45832, KLHL27, TNFSF9, BEX1, IL18, S100A10, MAGEH1, DENND2C, MIR10A, IGBP1P1, SNORD50B, NAP1L3, INPP5D, DRAM1, RMDN2, MIR671, NYNRIN, TNFSF18, MPZL2, NTPCR, KRTAP9-1, TMEM63B,
CYP26A1, HHAT, SNORD61, CLTRN, LOC400590, CIMAP3, TCEAL9, RNASEL, HSPA4L, FCGR2A, ERVMER61-1, ELOVL7, RPS27L, PCDHA12, CRYL1, CRABP2, ZMAT3, H2BC12, LMNTD2, FBXW10, TREH, SC5D, IFITM10, ANK1, TBC1D9,
MGARP, SDC4, PARP9, DHCR24, DPYSL4, ZNF600, SULF2, ZMAT4, POLH, SNORD14E, BLOC1S2, KRT37, NANOGP1, PANK1, FAM114A1, ACTN3, PCYT1B, TNFSF4, SNORD1B, LACC1, CCNE2, HSPA1L, IDO1, RUNDC3A, ZNF483,
MORC1, LUM, ATOSA, FOS, TM7SF3, ANKRD36BP1, DNAJB1, STARD6, BTG2, ELOVL6, RRAGD, DQX1, UGCG, ORAI3, AK7, PLK2, FABP7, RABGGTA, APOBEC3C, HMGCS1, PCDHB2, GAS6, RHOC, LIF, LOC645188,
ANXA4, PHYH, SELENOP, TRPV6, GRAMD1B, APOE, PIK3R3, PLEKHA2, MXD4, ZNF440, PHLDA3, PTCHD4, HEXIM1, PRAMEF2, LOC648987, CD59, OR1S2, SUGCT, PARD6G, NECTIN4, ZNF737, PTGFRN, FABP3, KAT2B, PRAMEF6,
NSG1, EBI3, MIR137, GPR137B, VTRNA1-1, TMEM50B, CCNYL2, ZNF491, PIH1D2, NAPEPLD, MATN2, TGFB3, CEMIP2, MIR137HG, MARVELD1, ZNF423, CLIP4, HSD17B7P2, ZFYVE1, GM2A, COLGALT2, IFFO2, ZNF506, GNPDA1, XPC,
MANSC1, TTYH3, ZBBX, MEST, THBS3, HSPA1A, ACTA2, PRR15, SESN1, DNAI3, TDRD7, VWCE, IFIT1, PCNA, CMBL, CSF1, BAX, FDXR, SNAI3, LOC100134868, CPE, THY1, RIN2, DHRS3, SCN7A,
SERPING1, RPL23AP53, RRAGB, CDKN1A, TSPYL2, PLXNB2, ANKRD20A8P, TP53INP1

Down-regulated or lower (267):
NLRP12, GRPEL2, ZC3H12C, CKAP2L, SNORA28, SLC3A2, ULBP1, FGF18, GRB10, PTBP2, BCAT1, NEK1, CNTN1, GAS2L3, LPAR1, ARHGAP11A, ZFP69B, BLTP3A, LYPD4, LOC439938, TMPRSS15, POLR1HASP, UNC5B, ADCY10P1, IFRD1,
SGCG, SLC6A9, AJUBA, RTKN2, ATF6, SLC7A3, ALKBH8, DLGAP5, XBP1, SLC4A10, H2BC1, CEP135, CPAP, H3C13, H2BC9, H2AC8, H4C2, H4C14, TPRX1, RACGAP1, H3C2, FLJ44838, ASPM, SCLT1, H4C15,
AURKB, SNRPA, STC2, TTC39B, TCEA1, SLC7A1, ZNF572, ZCCHC8, RUMY1, FOXM1, SMC4, ANAPC10, FLJ25715, MAGEB2, H2BP1, NDC80, ZSCAN12, H2AC16, LTO1, SPDL1, GPAM, BUB1, EXOSC8, H3C10, INO80,
CEP128, RUMY4, WARS1, H4C12, GFPT1, OSBPL6, SGTB, CENPF, TGFBI, PSRC1, H1-2, SLC7A11, DLX2, FAM167A, H2AC12, ITGA5, ZNF204P, LIAS, MTMR7, PYGM, DCUN1D2, XPOT, GOT1, SNRNP48, OR52H1,
BMP15, HJURP, CDC42EP1, H1-5, CEP55, CDCA8, MKI67, SGO2, CDKN3, EZH2, CHAC1, SPANXN3, KIF14, PTPDC1, SLC1A4, PROKR1, ARHGAP11B, SLC7A5, MIRLET7A3, LAMP3, H3C7, FBXO43, ZNF280B, ATP1A3, PSMB9,
FGF21, CLGN, TSEN15, AKR1E2, MYBL2, ESPL1, H2BC12L, TROAP, KIF23, CFHR3, BUB1B, SNHG17, KIF11, ARHGEF2, KCTD4, CCNA2, REEP4, THRB, RAD21L1, CARS1, PIM1, SLC26A3, H4C5, CENPE, ADCK2,
DIAPH3, H1-3, PPP1R15A, HAX1, TRIB3, H4C4, CCNB2, GPSM2, H4C3, CENPA, MCM8, KIF2C, MYPN, SLC24A5, NUF2, H1-6, GPT2, SNORD115-4, OR13C2, H1-0, CBL, EPHA4, MED10, NALCN, H2BC20P,
MT1F, ZSWIM2, POLR3C, MDM4, PCK2, NCAPG2, PBK, MRPL58, LINC00471, U2AF1L4, H2AC7, IL20RB, FUT1, ATF3, TIMM44, SKA1, TMEM51-AS1, SPRR2D, HERPUD1, ZNF674, BEST1, TSC22D3, PLAC8, SERPINB4, CCDC18,
PLK1, MRGPRX4, PLK4, C20orf96, SMOX, PRC1, H2AC13, TUBE1, CT55, OCR1, ANPEP, RAB39B, TAF1A, TMEM229B, H2BC14, DEPDC1B, H2BC4, TXNL4B, SIRPB1, CYP4Z1, H2AC6, CTH, OR5M10, DNAJA3, OIP5,
H2AC14, ADAP1, MIR181A1, CDCA3, ODAD4, SLC39A14, SLC43A1, CEBPB, NOC2L, INHBE, ABCC12, KIF5A, GABRG1, H2BC7, CEBPG, H2AC1, DDIT3, CDC23, H3C11, ESRP1, PLA2G10, LHFPL1, KIF4B, AKNA, HCP5,
DEPDC4, CSPG4P5, LOC100132764, CENPM, DEPDC1, KDM7A, H1-4, PTPRO, EIF4EBP1, TMEM268, KIF15, MAP1B, KRT19, ARL4C, H2AC4, PRR11, NIBAN1

Study: GSE47856
